Gene set: CPC006 AGS 6H-BRD-K57080016-80.0
Species: Homo sapiens
Database: Enrichr library LINCS L1000 Chem Pert
Set type: genes differentially expressed after treatment with a drug or compound
Resource: https://clue.io/

Up-regulated or higher (79):
- HTR1B (5-hydroxytryptamine receptor 1B)
- ATG3 (autophagy related 3)
- NOP14-AS1 (NOP14 antisense RNA 1)
- GABBR2 (gamma-aminobutyric acid type B receptor subunit 2)
- IGF1R (insulin like growth factor 1 receptor)
- CLEC4A (C-type lectin domain family 4 member A)
- NCR1 (natural cytotoxicity triggering receptor 1)
- C1orf35 (chromosome 1 open reading frame 35)
- APBA1 (amyloid beta precursor protein binding family A member 1)
- PPP1R17 (protein phosphatase 1 regulatory subunit 17)
- HTR3A (5-hydroxytryptamine receptor 3A)
- NPHP4 (nephrocystin 4)
- POLR2I (RNA polymerase II subunit I)
- TIMELESS (timeless circadian regulator)
- CREBBP (CREB binding lysine acetyltransferase)
- ATP5PO (ATP synthase peripheral stalk subunit OSCP)
- INHBE (inhibin subunit beta E)
- HAVCR1 (hepatitis A virus cellular receptor 1)
- CEP164 (centrosomal protein 164)
- ADRA2B (adrenoceptor alpha 2B)
- CREB1 (cAMP responsive element binding protein 1)
- ADGRG1 (adhesion G protein-coupled receptor G1)
- PRKCI (protein kinase C iota)
- BTF3P11 (basic transcription factor 3 pseudogene 11)
- INTS9 (integrator complex subunit 9)
- EDA (ectodysplasin A)
- DNAJC6 (DnaJ heat shock protein family (Hsp40) member C6)
- ARID4B (AT-rich interaction domain 4B)
- ASPN (asporin)
- ADH5 (alcohol dehydrogenase 5 (class III), chi polypeptide)
- TJAP1 (tight junction associated protein 1)
- ALOX5AP (arachidonate 5-lipoxygenase activating protein)
- TMEM132A (transmembrane protein 132A)
- RECK (reversion inducing cysteine rich protein with kazal motifs)
- COL4A3 (collagen type IV alpha 3 chain)
- COMMD8 (COMM domain containing 8)
- CAPN10 (calpain 10)
- CTSL (cathepsin L)
- DDX3X (DEAD-box helicase 3 X-linked)
- MELK (maternal embryonic leucine zipper kinase)
- DYRK1B (dual specificity tyrosine phosphorylation regulated kinase 1B)
- NEUROG3 (neurogenin 3)
- CAPRIN1 (cell cycle associated protein 1)
- TRIB3 (tribbles pseudokinase 3)
- DNMBP (dynamin binding protein)
- COCH (cochlin)
- HIP1R (huntingtin interacting protein 1 related)
- XK (X-linked Kx blood group antigen, Kell and VPS13A binding protein)
- TCP11L1 (t-complex 11 like 1)
- CDC42EP4 (CDC42 effector protein 4)
- CARD8 (caspase recruitment domain family member 8)
- LHCGR (luteinizing hormone/choriogonadotropin receptor)
- PTGDR (prostaglandin D2 receptor)
- WASHC3 (WASH complex subunit 3)
- IL6ST (interleukin 6 cytokine family signal transducer)
- ADA (adenosine deaminase)
- SYNRG (synergin gamma)
- PTK2B (protein tyrosine kinase 2 beta)
- ETF1 (eukaryotic translation termination factor 1)
- CD164 (CD164 molecule)
- ALPK1 (alpha kinase 1)
- CASKIN2 (CASK interacting protein 2)
- TBC1D1 (TBC1 domain family member 1)
- MAPKAPK2 (MAPK activated protein kinase 2)
- HOMER2 (homer scaffold protein 2)
- NPHP1 (nephrocystin 1)
- GPER1 (G protein-coupled estrogen receptor 1)
- DTNA (dystrobrevin alpha)
- CYTH1 (cytohesin 1)
- NOC2L (NOC2 like nucleolar associated transcriptional repressor)
- ERG28 (ergosterol biosynthesis 28 homolog)
- PITX3 (paired like homeodomain 3)
- GFUS (GDP-L-fucose synthase)
- CNPPD1 (cyclin Pas1/PHO80 domain containing 1)
- RPAP1 (RNA polymerase II associated protein 1)
- ABCC5 (ATP binding cassette subfamily C member 5)
- FRZB (frizzled related protein)
- CDC14A (cell division cycle 14A)
- TANC2 (tetratricopeptide repeat, ankyrin repeat and coiled-coil containing 2)

Down-regulated or lower (85):
HDAC6, HNRNPAB, GNA15, EHMT1, GMPPA, DNAJC1, FGA, ABCA5, CD44, CYB561D2, NUDT21, ZSCAN5A, AHNAK, NTRK2, CCL5, COLQ, MSH6, P4HTM, ZNF148, CYLD, ADCY2, DHRS2, CARMIL1, BMP2K, APBB2,
AK2, AMACR, EIF4EBP2, FAM149B1, HAGH, ARHGAP35, CA4, AKR1B1, RAB11FIP2, ABCA6, APOC4, IRF5, CLN5, SMNDC1, VCAN, EMC7, ZNF862, EED, DCAF6, ZSWIM1, B4GALT4, ASMT, HNRNPH3, EIF4B, AAK1,
CADM4, CCL18, ALX3, CFAP410, DNTTIP2, HES1, UBE3C, UBE3B, CISD1, CCND1, SH3BP5, ARID4A, FKBP4, BHLHE40, COBLL1, ARHGAP15, HCG4, HLTF, LINC01565, CPNE1, SZRD1, RGS10, ATRX, HLA-DMA, IKBKE,
ATP2C1, SLC1A4, GTSE1, IL4R, HLA-DPA1, HLF, EIF4E2, FXYD7, ASGR2, STX1A
